CTCF DEPLETION MOUSE GSE11664 CREEDSID GENE 124 DOWN
Mus musculus (genes given as human orthologs), ChEA3 benchmark signatures

Content: genes that go down after a single transcription factor is knocked out, knocked down or overexpressed (GEO study)

Genes (237):
ABCB4, ADSS2, AGR3, AMFR, AP1M1, API5, APOO, ARL2, ARL3, ASF1A, ASF1B, ATP6V0D1, BMPR1B, BNIP3, BPGM, BPTF, BYSL, C1QBP, C1QTNF12, CALR, CASP8AP2, CCDC3, CCDC47, CCDC62, CD164L2,
CDO1, CENPS, CKS2, CLK1, CMKLR2, CNDP1, CNIH1, CNST, COPZ1, COX6A1, CPEB1, CRELD2, CSNK2A2, CTCF, CTSH, CYB5A, DAD1, DBNDD1, DCAF13, DDIT4, DET1, DHX30, DHX57, DNAJC7, DOCK5,
ECT2, EIF1, EIF3F, EIF5A, EZH2, FAM199X, FAM220A, FGD6, FHOD3, FLNB, FNBP1L, G3BP2, GINS4, GLIS3, GNAI1, GRAMD1C, GRM4, GSDMC, GSTA4, GSTM5, GSTP1, GTF2IRD1, GYG1, H1-8, H2BC4,
HAUS1, HAUS8, HIGD1C, HIGD2A, HMGCS1, HNRNPA3, HSD3B7, IBTK, IDH1, IDUA, IFT46, IGLC2, INTS9, IQGAP2, IZUMO1R, KDELR1, KDM1A, KLF17, KLHL13, LITAF, LRRC36, LRRC59, LSM14B, LTBP2, LYPD3,
MAP1LC3A, MAP3K5, MBD3L2, MED20, MEI4, MRPL22, MRPL23, MRPL48, MRPS2, MRPS33, MTARC2, MUS81, MYO18A, MYOM2, N4BP2, NAP1L4, NCAPG, NDUFAB1, NDUFAF3, NDUFAF4, NDUFB10, NDUFB3, NDUFB7, NDUFV3, NFYC,
NGDN, NOP10, NPC2, NSMCE4A, OAZ1, ORC5, PACSIN1, PAPOLG, PAPSS1, PDCD4, PDE6D, PDLIM2, PGK1, PIGC, PLAC8, PLPP5, PNMA5, PNP, POLR2D, POLR2K, POLR2L, PPA2, PQBP1, PRMT2, PRR13,
PSENEN, PSMD6, PTPRE, PXN, QDPR, RAB32, RAB3GAP1, RARS1, RASA2, RASL11B, RBPMS2, RFPL4A, RGN, RNF145, RNF214, ROMO1, RPL10A, RPL19, RPL26, RPL28, RPL34, RPL36, RPL36A, RPL38, RPL39L,
RPN1, RPS15, RPS17, RPS2, RPS20, RPS28, RPS4X, RRM2, RUVBL2, SARAF, SART3, SCAP, SCPEP1, SERPINE2, SF3A3, SHCBP1, SHISA5, SIAH2, SKP1, SLC20A1, SLC25A5, SLC9A1, SMAGP, SMC4, SMIM8,
SNRPD1, SPIN1, SPTAN1, SREBF1, STK10, STRN, SYCE2, TAF13, TCL1A, TEX15, TEX26, TM7SF3, TMBIM6, TMEM109, TMEM126A, TMEM14C, TMEM182, TMEM41B, TMEM50A, TMEM60, TPT1, TRIM28, TWF2, TXNIP, UMODL1,
UPF3A, UPP1, UROD, VAMP8, VDAC2, VKORC1, WNK1, XTBD1, YBX2, ZCCHC10, ZP1, ZZZ3
